TAK-901_C-33 A
Homo sapiens, Harmonizome dataset Tahoe Therapeutics Tahoe 100M Perturbation Atlas

TAK-901 perturbation in C-33 A cell line (Tahoe Therapeutics)

Set type: drug perturbation
Association: gene-drug perturbation associations by differential expression of gene following drug perturbation
Measurement: gene expression by RNA-seq

Increased expression (100):
SLIT2, ZNF608, RCC1, ARHGAP32, SRRM2, NR4A3, COL5A2, JMJD1C, TENM3, DSCAM, NEBL, HSP90AA1, RPS6, EEF2, RAPGEF2, KTN1, HSPA8, RPS3, PHF3, ZNF638, HSP90B1, RPL37A, TRIO, JUN, MLIP,
EIF4G3, N4BP2L2, UBAP2, UBR4, INTS6, ERC1, SPTAN1, EEF1A1, CCDC88A, TBL1X, USP34, PNN, RPS12, PRRC2C, ZCCHC7, VMP1, DOCK3, NBEAL1, VCL, BNC2, NFAT5, BRD2, DST, AKAP9, MSH4,
ASCC3, MLLT10, HOMER1, AGAP1, P4HB, SON, BPTF, KMT2C, SCFD1, ATP11A, APLP2, SIPA1L1, ARIH1, ASH1L, FMNL2, SIK3, RSRC2, GBE1, EXT1, HSP90AB1, EPC2, GPBP1, PNISR, WLS, SNX14,
TBC1D22A, USP9X, PIK3R3, HNRNPH1, AEBP2, SLC38A2, SPTBN1, ZSWIM6, RPS18, WNK1, YLPM1, MACF1, PCM1, PITPNC1, HERC4, TBL1XR1, HUWE1, SIK2, GPATCH2L, TTC17, KMT2E, KDM4B, HNRNPC, P4HA1, RCOR1

Decreased expression (100):
CTNNA3, PTMA, STAT1, TMSB10, MYL12B, ACTG1, SCD, RPS21, GAPDH, RPLP1, RPL34, HMGB1, RPS24, ZFP36L1, PGK1, KPNB1, HSPD1, IFI6, LDHA, TUBB, ALDH7A1, PFN1, SOX2, CTNNA2, NUCKS1,
RPL12, NPAS3, EGR1, TXNRD1, HNRNPD, SOX4, RAD51B, RPL35A, H1-0, RPL27A, MYL12A, HMGA1, RAP1B, GJA1, SHROOM3, TUBA1B, FAM162A, KHDRBS1, HNRNPA2B1, TOP2A, EIF4A1, RIGI, RPL23, EGLN1, CAVIN1,
FBL, RAN, RPL4, RPS28, SERBP1, NR2F1, CENPF, SSB, S100A9, IMMP2L, EIF2AK2, SYNCRIP, RPL7L1, UBE2V1, RBPJ, RPLP0, PNPT1, HNRNPK, ATP5F1B, LARS1, EIF2S3, MAGEA4, STAU1, GNAS, ERO1A,
CBX3, RPS14, WDR45B, RPL38, GRID2, MKI67, SMARCC1, RPLP2, RPL17-C18orf32, ZFP64, ANKRD1, IGF2BP1, RSL1D1, PTGES3, PABPC4, HNRNPAB, RPL22L1, RPL36A, ZNF217, ENO1, CCT6A, EIF2S1, HNRNPU, CSE1L, PABPN1
